Sonidegib_SW 1088
Homo sapiens, Harmonizome dataset Tahoe Therapeutics Tahoe 100M Perturbation Atlas

Sonidegib perturbation in SW 1088 cell line (Tahoe Therapeutics)

Set type: drug perturbation
Association: gene-drug perturbation associations by differential expression of gene following drug perturbation
Measurement: gene expression by RNA-seq

Increased expression (100):
TGFBI, COL6A3, MYH9, TIMP3, EGFR, COL5A1, CALR, NRXN3, GAPDH, FAM13A, CALD1, ARRDC3, LRRFIP1, TENT5A, VEGFA, NDRG1, GBE1, B2M, ZMYND8, HSP90AB1, TNIP1, AHNAK, NCOR2, IGFBP3, PSD3,
NBAS, MSN, IL6, EEF2, RUNX1, ATXN1, CYLD, PLEC, ENO1, ZC3HAV1, PGK1, USP34, MACF1, FLNA, SMAD3, COL6A1, PLOD2, CD44, HDAC9, FNDC3B, SNX13, NAV2, TNS3, GSE1, ZCCHC7,
TTC3, PPFIBP1, KCNMA1, TPM3, FNIP1, SLC2A1, CA12, LMNA, GOLGB1, VCAN, PRELID2, AGAP1, SND1, FTL, ZSWIM6, ATP13A3, EXT1, ZNF638, SEPTIN9, MYLK, COG6, SCFD1, EXOC4, ASCC3, IMMP2L,
AUTS2, ITPR1, COL6A2, FBN1, MAML2, TRIP12, DNAH11, YEATS2, CSNK1A1, SDC2, GRIK5, ARHGAP32, ERRFI1, PPIA, RPL37, SEMA5A, CCND1, VEGFC, TEAD1, RBMS3, SMYD3, ZNF395, TPI1, LOC102724023, MBD5

Decreased expression (100):
HSPA5, FN1, PTMA, HSP90B1, FTH1, ELL2, SCD, STC1, ARF1, EIF1, LMAN1, ERO1A, TMSB10, OGA, CANX, NALF1, RPLP1, KMT2E, SERPINE1, DDIT4, CD55, SEPTIN7, ERC2, HMGB1, RPL34,
ZNF217, SERPINE2, EIF3A, GPC6, RHEB, THY1, SRP54, PRSS23, TFPI2, COL1A2, NUCKS1, DDX17, YBX3, RERE, TPX2, RSRC2, MAP1LC3B, EMP1, PDE10A, MIMS1, KLHDC10, NT5C2, RPS6, OSBPL8, COL1A1,
CAPZA2, UBE2C, ANXA2, LIFR, ANO6, CTNNA1, EIF2AK3, SMOX, GNAI3, CNOT6L, SPARC, KDM2A, ITGA5, CALM2, DLG1, ITGB1, RAD21, PIK3C3, HIP1, CERT1, PAIP2, INSIG1, B4GALT5, ZC3H13, SAR1A,
RSAD2, TM4SF1, RPL12, UBE2Z, SRGN, SQSTM1, RPL28, LAPTM4A, FUS, GPX8, COPB2, CXCL8, HLA-A, HBP1, HILPDA, MAP4K5, TMEM158, WTAP, CLIC4, FUT8, ABL2, TAS2R14, BIRC2, PAPSS2, NT5C3A
